CPC007 A375 24H-piceatannol-10.0
Homo sapiens, Enrichr library LINCS L1000 Chem Pert

Set type: genes differentially expressed after treatment with a drug or compound
Resource: https://clue.io/

Up-regulated or higher (77):
APEH, LSM14A, AQP1, CACYBP, CCNB2, CLEC4M, CDHR1, MARS1, ALDH3A2, HS3ST3A1, SLC27A3, ODR4, PRPF18, CD180, SEC63, BDH2, RNMT, ERG, CAT, CCDC144A, NR0B2, CDK13, CEP170, APOOL, P4HA2,
BRD3OS, FAM163A, APOE, BCR, C6orf62, SGF29, FTSJ1, CASKIN2, H2AC11, ALDOB, CAPRIN1, PTK2B, EIF1AX, ALDH18A1, DMWD, TMEM109, GYPA, BTF3P11, KAZN, CALY, SOS2, ASPN, NR1H2, RGS9, AFF1,
ARL4A, CMPK1, CPNE3, GAPDH, EP300, AURKA, AKAP13, ABI2, CCNF, GAR1, SMC1A, NPRL3, RALGDS, ARID4B, NOSIP, CLN3, ABCG1, DAP, ALOX5AP, BMAL1, COPZ2, DTL, AOX1, ANKRD12, TMEM258,
MTCL1, NR0B1

Down-regulated or lower (35):
- CPS1 (carbamoyl-phosphate synthase 1)
- APOA1 (apolipoprotein A1)
- DHRS9 (dehydrogenase/reductase 9)
- NRXN2 (neurexin 2)
- HAX1 (HCLS1 associated protein X-1)
- HBB (hemoglobin subunit beta)
- IKBKB (inhibitor of nuclear factor kappa B kinase subunit beta)
- IQCH (IQ motif containing H)
- FOSL1 (FOS like 1, AP-1 transcription factor subunit)
- MSX1 (msh homeobox 1)
- CAD (carbamoyl-phosphate synthetase 2, aspartate transcarbamylase, and dihydroorotase)
- CYP1B1 (cytochrome P450 family 1 subfamily B member 1)
- CDKN2D (cyclin dependent kinase inhibitor 2D)
- NPRL3 (NPR3 like, GATOR1 complex subunit)
- COL4A1 (collagen type IV alpha 1 chain)
- PIGB (phosphatidylinositol glycan anchor biosynthesis class B)
- COL10A1 (collagen type X alpha 1 chain)
- URI1 (URI1 prefoldin like chaperone)
- BICD2 (BICD cargo adaptor 2)
- CCDC170 (coiled-coil domain containing 170)
- CBLB (Cbl proto-oncogene B)
- AKT1 (AKT serine/threonine kinase 1)
- RADX (RPA1 related single stranded DNA binding protein, X-linked)
- PHC1 (polyhomeotic homolog 1)
- PTPN13 (protein tyrosine phosphatase non-receptor type 13)
- SEC22B (SEC22 homolog B, vesicle trafficking protein)
- EIF3G (eukaryotic translation initiation factor 3 subunit G)
- CTDP1 (CTD phosphatase 1)
- ASXL2 (ASXL transcriptional regulator 2)
- EBP (EBP cholestenol delta-isomerase)
- PPID (peptidylprolyl isomerase D)
- TRMT5 (tRNA methyltransferase 5)
- ZNF451 (zinc finger protein 451)
- BCL7A (BAF chromatin remodeling complex subunit BCL7A)
- ZFAND5 (zinc finger AN1-type containing 5)
